# BD-41-DI77_1uM

Organism: Homo sapiens
Source: Harmonizome dataset NIBR DRUG-seq U2OS MoA Box Gene Expression Profiles
Set type: drug perturbation
Association: gene-drug perturbation associations by differential expression of gene following drug perturbation
Measurement: gene expression by RNA-seq

Dose=1uM, Harmine, Dual-Specificity Tyrosine-(Y)-Phosphorylation Regulated Kinase 1A (DYRK1A) Inhibitors;CDK2 Inhibitors;CDK5 Inhibitors targeting CDK2, CDK5, DYRK1A (Novartis, 5280953)

Increased expression (11):
SERP1 TIMM8B ATP6V0B PPDPF PRRX2 MYL6 VAPA ALDH7A1 TNNT1 CDC20 KRT17

Decreased expression (9):
- PEBP1 (phosphatidylethanolamine binding protein 1)
- ST13 (ST13 Hsp70 interacting protein)
- PRDX1 (peroxiredoxin 1)
- DIDO1 (death inducer-obliterator 1)
- DHRS2 (dehydrogenase/reductase 2)
- ZDHHC2 (zDHHC palmitoyltransferase 2)
- ZFYVE27 (zinc finger FYVE-type containing 27)
- SVBP (small vasohibin binding protein)
- PKN2 (protein kinase N2)

Link: https://pubchem.ncbi.nlm.nih.gov/compound/5280953
